Organism: Homo sapiens
Source: Enrichr library RummaGEO DrugPerturbations 2025
Set type: genes differentially expressed after treatment with a drug or compound
Resource: https://rummageo.com/

Up-regulated or higher (652):
AADAC AASS ABAT ABCA12 ABCA13 ABCA7 ABCB4 ABCC10 ACD ACSM3 ACTR10 ADCY9 ADGRA2 ADGRB1 ADM2 ADRA2A AHNAK2 AHR AKAP9 AKR1E2 ALCAM ALKAL1 ALPL AMZ1 ANK3
ANTXR2 AP1G2 AP4S1 AP5M1 APBA2 APOL1 APOL6 ARHGAP20 ARHGAP9 ARHGEF38 ARID5B ARRB1 ARSA ARVCF AS3MT ASL ASNS ATF6B ATG2B ATOSA ATP13A5 ATP7A AUTS2 B2M B4GALNT2
B4GALNT3 BAZ2B BCAS3 BCL11B BCL2L14 BCL2L15 BCOR BDKRB2 BICRAL BLCAP BLTP3A BMF BMP2 BNIP5 BPHL BRINP1 BTN2A1 BTN3A1 BTN3A2 BTN3A3 C14orf93 C1orf116 C20orf203 CABIN1 CACNA1H
CACNA2D3 CADPS2 CALCOCO2 CAMK2D CARNS1 CARS1 CASD1 CAVIN2 CBFA2T3 CCDC183 CCDC40 CCDC85A CCL2 CCPG1 CD109 CD7 CDC42BPG CEACAM7 CEMIP2 CES2 CFAP46 CFLAR CGN CGNL1 CHD3
CHIA CIRBP CLDN3 CLDN8 CLEC11A CLIC6 CNNM1 CNOT12 CNPY4 COBLL1 COL1A1 COL21A1 COL22A1 COL23A1 COL5A1 CORO2A CPA6 CPLANE1 CREB3L2 CRIP3 CRISP3 CROT CRYBG1 CSRNP3 CTNNA1
CTSO CTTNBP2 CUL7 CUX1 CX3CL1 CXCL17 CYB5B CYBC1 CYFIP2 CYP2S1 CYP39A1 CYTH2 DAAM2 DAPK1 DAPK2 DCAF11 DCAF5 DDX3Y DDX60 DHX58 DIP2C DLGAP4 DLL1 DLL4 DMRT2
DMRTA2 DNMT3A DOK5 DPY19L1 DRD1 DSC3 DST DTX2 DTX3 DYNC1LI2 DYNLT3 DYRK1B ECH1 ECHDC3 EFCAB6 EIF1AY EIF4E3 ELF3 ENPP5 ENTPD5 ENTREP1 ERBB2 EVC2 EVL EXD3
EXOC4 EXOC6B F13A1 FAM167A FAM177A1 FBXL20 FBXO32 FES FGFR2 FLRT3 FMN2 FN1 FN3K FOXN1 FOXN3 FRAS1 FUCA1 FUT3 FYRD1 FZD5 GANC GARNL3 GASK1B GATA4 GATAD1
GCNT3 GGT7 GLI3 GNPTG GOLGA8K GPCPD1 GPD2 GPR12 GPRIN2 GPSM1 GRIPAP1 GRK3 GSAP GSE1 GSN GSPT2 GSTA1 GSTM2 GSTT1 GSTT2B GTF2I GTF2IRD1 GTF2IRD2B GUCY1B1 GUSB
H2AC11 H2AC19 H2AC6 H2BC21 H2BC5 H3-7 H3C7 H4C15 HDAC6 HEATR5A HECTD1 HECW2 HEXD HLA-A HLA-B HLA-C HLA-DMA HLA-DMB HLA-DRA HLA-E HNF1B HOMEZ HORMAD1 HOXB13 HOXB3
HOXB8 HOXD10 HOXD11 HOXD3 HOXD4 HPN HSD17B4 HSD3B7 HSPG2 IFI27L1 IFIH1 IFIT1 IFITM10 IFNAR2 IKZF2 IL17RE IL24 IL37 ILDR1 INPP5K INTS6L IQSEC2 IRF6 IRF7 IRX1
ISG20 ITM2B KDM6A KDM7A KHNYN KIDINS220 KIF12 KIF21B KIF26A KITLG KLF13 KLF5 KLHDC7A KLRF1 KRCC1 KRT14 KRTAP5-1 LAMP3 LCN12 LDB2 LFNG LGALS3 LGALS9 LIFR LINGO1
LLGL2 LMNTD2 LMO3 LRATD1 LRCH4 LRRC3 LRRC75B LRRTM1 LTC4S LTK LYLDT1 LZTS3 MAFB MAGED4 MAGI3 MAGIX MAOA MAP10 MAP3K9 MBIP MBOAT1 MERTK MFSD6L MICA MICALL2
MID1IP1 MIPOL1 MKX MLLT3 MMAB MMUT MOCS1 MOSPD3 MSI2 MSLN MTCL2 MUC21 MVP MX2 MYCL MYH10 MYLK MYMX MYO1D MYO5C MYOM2 MZF1 NAA30 NAALADL2 NAGK
NALF2 NAPEPLD NAPRT NAV2 NAV3 NCKAP5 NCSTN NDRG2 NEBL NECTIN4 NEDD4 NEK11 NFATC3 NFKBIZ NHERF2 NIBAN1 NIN NIT1 NKX2-1 NME5 NOMO3 NPBWR2 NRSN2 NTF4 NUMB
OCM OLFML2A OSBPL7 PACS2 PARP11 PARP14 PARP8 PCDHA2 PCDHA3 PCDHA4 PCDHB1 PCDHB7 PCK2 PCSK1N PEG10 PELI1 PELI2 PGAP3 PGBD5 PGM2L1 PHETA2 PHYHIPL PIGN PIKFYVE PIP5K1B
PITX2 PKIA PLCE1 PLEKHA7 PLEKHG4B PLEKHS1 PLXNB2 PNPLA2 POMC POMT1 PON2 PON3 PPARGC1A PPFIBP2 PPIL2 PPM1K PPP1R13B PPP1R9A PPP4R3A PREX2 PRSS22 PRSS8 PRTN3 PSMB9 PSTPIP2
PTGS2 PTK6 PTPN21 PTPRN2 PTPRT PYCR1 RAB15 RAB2B RAB40B RABGAP1L RAD51AP2 RALGAPA1 RALGDS RALGPS1 RAPH1 RASA4 RASEF RASGEF1B RASGRP1 RASSF6 RASSF9 RBM20 RFLNA RGS11 RHBDF1
RHOU RIGI RIPK1 RNF138 RNF144B RNF31 RNF39 ROGDI RPS6KA5 RRAGB RSAD2 RSPH14 RSPRY1 RTL5 S100A2 S1PR4 SACK1E SAMD9 SAMD9L SCAPER SCARF1 SDCBP2 SDR16C5 SEC14L2 SECTM1
SEL1L SELENBP1 SEMA3A SEMA4A SEMA4G SEMA6D SERINC2 SERPINB13 SESN3 SETX SFMBT2 SGSM1 SGSM2 SH3PXD2B SHISA3 SIDT1 SIPA1L3 SLC12A4 SLC16A2 SLC1A4 SLC22A23 SLC25A16 SLC25A29 SLC35F5 SLC38A1
SLC44A5 SLC46A3 SLC6A14 SLFN5 SMARCA2 SMIM10L2B SMOX SNED1 SNRPN SNTA1 SNTB1 SORL1 SOS2 SOX11 SOX4 SP140L SPATA20 SPATA6 SPATA7 SPG11 SPINT1 SPRR2A SPRR3 SPTB SPTLC3
SRC SRD5A3 SRPX SRRM3 SSBP2 ST6GALNAC2 STARD5 STAT2 STEAP1 STING1 STK32A STK38 STOM STON2 STYX SUSD6 SYCE1L SYNJ2BP SYT8 SYTL2 SYTL5 TACC2 TAPBP TBX19 TBX3
TBXT TC2N TCEA3 TCF7L1 TENM3 TEPSIN TFPI TIA1 TINF2 TLDC2 TLE2 TLE4 TMC5 TMC6 TMEM106B TMEM179 TMEM50B TMEM63B TMPRSS11E TMPRSS11F TMPRSS6 TNFSF12 TNFSF15 TNRC6C TNS1
TOGARAM1 TOX3 TOX4 TP53I11 TP53I3 TP53INP2 TP63 TRANK1 TRAPPC6B TRIM21 TRIM3 TRIM38 TRIM4 TRIM52 TRIM6-TRIM34 TRIP11 TRPM4 TSPAN12 TSPAN18 TSPAN7 TTC21B TTC39B TTC9 TTLL11 TTYH2
TUB TWIST2 TXNDC16 UBA7 UBD UBE2M UNC13B UPK3BL2 USP18 USP54 USP9Y UTRN UTY VAMP2 VAMP5 VCAN VPS13C VPS35L VPS50 VPS9D1 VSTM2L VWA2 VWA7 WBP1 WDFY4
WDR11 WDR91 WIPF1 YIPF3 ZAP70 ZBTB38 ZFP92 ZFY ZFYVE1 ZG16B ZIK1 ZMYND15 ZNF135 ZNF18 ZNF260 ZNF385C ZNF454 ZNF471 ZNF528 ZNF608 ZNF618 ZNF655 ZNF680 ZNF70 ZSCAN1
ZSCAN16 ZSWIM5

Down-regulated or lower (1391):
ABCC2, ABCD3, ABHD10, ABLIM3, ABTB3, ACADM, ACAP2, ACOT7, ACP7, ACSS1, ACTL6A, ACTL8, ACTR3B, ADAMTS12, ADAMTS16, ADAMTS20, ADCY6, ADGRA3, ADGRB2, ADGRE2, ADGRL1, ADGRL2, ADISSP, ADORA2B, AFAP1L1,
AFG2A, AFG2B, AGAP1, AGMAT, AGO1, AGO2, AGPAT5, AHCYL1, AHSA1, AIFM1, AIFM2, AIRIM, AK2, AKAP8, AKIRIN1, AKR1B1, AKR1B10, AKR1C3, AKT1S1, AKT3, ALAS1, ALDH1A3, ALG3, ALX1, AMPD2,
ANAPC5, ANAPC7, ANGPT1, ANKRD28, ANKRD33B, ANKRD52, ANLN, ANO1, ANPEP, ANTXR1, ANXA5, ANXA8L1, AP2M1, APEH, APEX2, APPL1, ARAP3, ARHGAP11A, ARHGAP22, ARHGAP39, ARIH2, ARL13B, ARL17B, ARL6, ARPC4-TTLL3,
ARTN, ASAP1, ASAP2, ASF1B, ASPHD1, ASPNAT, ATAD2, ATG7, ATN1, ATOX1, ATP13A1, ATP13A3, ATP1A4, ATP5F1B, ATP5MC3, ATP5PB, ATP6V0A4, ATP6V0B, ATPSCKMT, ATXN7L3B, AUNIP, AURKA, AURKB, AXL, AZIN1,
AZIN2, B3GNT3, B4GALNT1, B4GALT2, B4GALT5, B9D1, BABAM1, BAG2, BAG5, BAX, BBS7, BCAR3, BCAS2, BCCIP, BCL2, BCL2L12, BHLHE41, BIRC5, BLM, BMP6, BOLA2-SMG1P6, BORA, BRCA1, BRCA2, BRD4,
BRI3BP, BRIX1, BRME1, BTBD3, BUB1, BUB1B, C1orf174, C1QBP, C5orf34, CACNG6, CACYBP, CALHM2, CALM3, CAMK2N1, CAMKK1, CAND1, CAP1, CARM1, CARS2, CBR3, CBX1, CBX5, CCDC124, CCDC34, CCDC47,
CCDC51, CCDC9B, CCNA2, CCNB1, CCNB2, CCNB3, CCNE1, CCNE2, CCNF, CCNI, CCNQ, CCT2, CCT3, CCT4, CCT5, CCT6A, CCT7, CCT8, CD44, CDC123, CDC16, CDC20, CDC23, CDC25A, CDC37,
CDC42BPB, CDC42EP1, CDC45, CDC6, CDC7, CDCA2, CDCA3, CDCA5, CDCA7, CDCA7L, CDCA8, CDCP1, CDK1, CDK2, CDKN2A, CDKN3, CDON, CDT1, CEBPB, CELF1, CENPA, CENPE, CENPF, CENPI, CENPK,
CENPL, CENPM, CENPN, CENPO, CENPU, CEP128, CEP295, CEP41, CERS1, CFAP36, CHAC2, CHAF1A, CHCHD2, CHCHD4, CHD4, CHKA, CHML, CHMP4C, CHORDC1, CHPT1, CHRAC1, CHRNB1, CHST11, CHTOP, CIMIP2C,
CIP2A, CISD1, CISD3, CKAP5, CKS1B, CKS2, CLASP2, CLCC1, CLCN2, CLCN4, CLIP4, CLMB, CLMP, CLN8, CLNS1A, CLPB, CLUH, CMBL, CMC1, CMSS1, CMTM7, CNOT10, CNOT3, CNTLN, COA1,
COA7, COASY, COL13A1, COL6A1, COL6A2, COLEC11, COPS7A, COPZ1, COQ3, CORIN, COTL1, COX6C, COX7B2, CPAMD8, CPOX, CRY1, CSAG1, CSAG2, CSAG3, CSDE1, CSE1L, CSGALNACT1, CSNK2A2, CSTB, CSTF2T,
CTDSPL, CTNNB1, CTPS1, CUL3, CYCS, CYRIB, DARS2, DAZAP1, DBNDD2, DCAF1, DCAF13, DCAF15, DCK, DCP1A, DCTD, DCUN1D5, DDIAS, DDX11, DDX39A, DDX46, DDX50, DDX51, DDX56, DEPDC1, DERL1,
DESI2, DFFA, DGKG, DGKZ, DHPS, DHTKD1, DHX15, DHX30, DHX33, DHX34, DHX37, DHX9, DIO3, DKC1, DLG1, DLST, DMKN, DMRTA1, DMWD, DNAJA1, DNAJB1, DNAJC15, DNAJC5, DNAJC7, DNAJC9,
DNM1L, DNMT1, DNTTIP2, DONSON, DPAGT1, DPH2, DPH3, DPH5, DRAM2, DSCC1, DSE, DTL, DUSP4, DUSP7, DVL1, DYNC1H1, DYNC1LI1, DZIP1L, E2F1, E2F4, E2F5, E2F7, E2F8, EBNA1BP2, ECHDC1,
ECSIT, ECT2, EED, EEF1AKMT4, EEF1D, EFHD2, EFR3A, EGFR, EHBP1, EIF2B2, EIF2B5, EIF2S2, EIF3D, EIF3E, EIF3H, EIF3M, EIF4A2, EIF4E, EIF4G1, EIF4G3, EIF5, EIF5A2, EIF5AL1, ELAVL1, ELF4,
ELOC, ELOVL1, ELOVL6, ELP6, EMC2, EMG1, EML6, ENDOD1, EP400, EPB41L2, EPHB6, EPHX3, EPOP, EPS15L1, ERCC6L, ERGIC2, ERI3, ERRFI1, ESCO2, ESPL1, ESRP1, ETF1, ETV4, ETV5, EXO1,
EXO5, EXOSC4, EXOSC7, EXOSC9, EXTL2, EXTL3, EZH2, F12, FABP5, FAF2, FAM110A, FAM131C, FAM162A, FAM170A, FAM174B, FAM216A, FAM229B, FAM25G, FAM53C, FAM91A1, FANCA, FANCB, FANCC, FANCD2, FANCG,
FANCI, FAR2, FARSB, FASTKD4, FASTKD5, FBL, FBXL6, FBXO22, FBXO27, FBXO41, FBXO45, FBXO5, FCF1, FCHO1, FEN1, FGFR1, FIBP, FIRRM, FKBP1A, FKBP4, FKBP5, FOXM1, FOXRED1, FRG1, FSTL5,
FUBP1, FXR1, FXYD5, FYN, FYTTD1, GABRE, GALNT14, GALNT15, GALNT17, GALNT6, GAPDH, GART, GAS1, GATA3, GCLM, GCN1, GCSH, GDI2, GFUS, GGCT, GHITM, GINS1, GINS2, GINS3, GINS4,
GJB2, GJD3, GLB1L2, GLYCTK, GMPPB, GMPS, GNAI3, GNL2, GNL3, GNL3L, GNPDA1, GOLGA7, GPAT3, GPC6, GPSM2, GRAMD2A, GRIN2D, GRK6, GRPEL1, GRWD1, GSR, GSTM3, GTF2E2, GTF2F2, GTF2H3,
GTF3A, GTPBP3, GTPBP4, GTSE1, H2AZ1, HASPIN, HAT1, HAUS3, HAUS8, HBS1L, HCAR1, HCAR2, HDAC1, HDAC2, HDDC2, HEATR1, HELLS, HENMT1, HERC4, HGH1, HIP1, HIVEP3, HJURP, HKDC1, HMBS,
HMGA1, HMGB2, HMMR, HNRNPA2B1, HNRNPAB, HNRNPC, HNRNPM, HNRNPUL2, HOMER3, HOXC13, HPRT1, HSD3B1, HSDL2, HSF1, HSP90AA1, HSP90AB1, HSPA12A, HSPA14, HSPA4L, HSPA8, HSPA9, HSPD1, HSPE1, HSPH1, HTATSF1,
HTR1D, HYI, IFI30, IFRD2, IGF2BP1, IGF2BP2, IL18R1, IL1R1, IL4R, ILF3, ILKAP, IMP4, IMPDH2, INCENP, ING5, INHBA, INTS13, INTS8, IPO8, IPO9, IPPK, IQCC, IQSEC1, IRAK1, IRF3,
IRS2, ISG20L2, ISYNA1, ITGA6, ITGBL1, ITPK1, ITPRID2, KCNC4, KIAA1549L, KIF14, KIF15, KIF18B, KIF20A, KIF22, KIF23, KIF24, KIF2C, KIF4A, KIFC1, KLC1, KLC3, KLHL5, KLHL9, KLK6, KLK8,
KMT5A, KNL1, KNSTRN, KNTC1, KPNA2, KPNA3, KPNB1, KXD1, LAMA4, LAMTOR5, LAPTM4B, LARP1, LARP7, LARS1, LARS2, LAS1L, LBR, LDHB, LETM1, LIF, LIN9, LINGO2, LMLN, LMNB1, LMNB2,
LNX1, LOC112694756, LOXL1, LOXL2, LOXL3, LPCAT3, LRCH3, LRP12, LRP6, LRPPRC, LRRC34, LRRC8B, LRRC8D, LRRFIP1, LRRFIP2, LSM3, LSM4, LTBR, LYAR, LYPD3, MACROD2, MACROH2A1, MAD2L1, MAEA, MAFF,
MAGEA12, MAGEA2, MAGEA2B, MAGEA3, MAGEA4, MAGEA6, MAGEB16, MAGEC1, MAGOHB, MAK16, MAP2K7, MAPKAPK3, MAPKAPK5, MARCHF4, MARK3, MAT2A, MBOAT7, MCCC2, MCM10, MCM3, MCM4, MCM5, MCM6, MCM7, MCM8,
MCOLN3, MCTS1, MECOM, MED12, MED26, MED30, MED8, MELK, MEOX1, MESP1, METAP1, MFN2, MGME1, MGST1, MICB, MIS18A, MKI67, MKKS, MLF1, MLF2, MLH1, MMS22L, MNS1, MOK, MPHOSPH9,
MPV17L2, MRE11, MRGBP, MROH2A, MRPL1, MRPL16, MRPL20, MRPL32, MRPL37, MRPL40, MRPL42, MRPL44, MRPL47, MRPL48, MRPL49, MRPL51, MRPS15, MRPS16, MRPS17, MRPS22, MRPS25, MRPS27, MRPS30, MRPS31, MRPS5,
MRRF, MRTO4, MSH2, MSH6, MSL3B, MSRA, MTAP, MTARC1, MTBP, MTCH2, MTDH, MTERF3, MTFP1, MTG2, MTIF2, MTMR2, MTX2, MYBBP1A, MYBL1, MYC, MYCBP, MYCBP2, MYEOV, MYO1E, MYO9B,
NAA20, NAA25, NABP2, NACA, NAF1, NAP1L1, NARS2, NASP, NAT10, NAT8, NAV1, NCAPD2, NCAPD3, NCAPG, NCAPG2, NCAPH, NCBP2, NCCRP1, NCEH1, NCKAP1, NCKIPSD, NDC1, NDC80, NDUFA10, NDUFA7,
NDUFAF4, NDUFB9, NDUFS5, NECAP1, NEFH, NEK2, NEK4, NELFA, NELFCD, NEMP1, NFE2L3, NFXL1, NFYB, NGLY1, NHP2, NIF3L1, NIFK, NKIRAS1, NKRF, NKX2-5, NLE1, NME1, NME2, NME4, NME6,
NOC2L, NOD1, NOL12, NOM1, NOP14, NOP16, NOP2, NOP56, NOPCHAP1, NOTCH2, NOVA2, NPM1, NPRL2, NR0B1, NR1H3, NR2F1, NR2F2, NRARP, NRDC, NRROS, NSD2, NSFL1C, NSMCE2, NSUN2, NT5DC3,
NUAK1, NUDC, NUDCD1, NUDT15, NUDT5, NUF2, NUP107, NUP155, NUP205, NUP210, NUP37, NUP50, NUP62, NUP62CL, NUP85, NUP88, NUSAP1, OAF, OBI1, ODF2, OLA1, ONECUT2, ORC6, OTUD6B, OVOL1,
OXNAD1, P2RX5, PA2G4, PABIR2, PABPC1, PABPC4, PAICS, PALS2, PAQR3, PAQR7, PARL, PASD1, PAX6, PBK, PCDHB16, PCDHGA5, PCLAF, PCNA, PCOLCE2, PCYT1A, PDCD5, PDHA1, PDHX, PDLIM7, PDS5B,
PEAR1, PES1, PEX5, PFAS, PFDN2, PFKP, PFN2, PGAM5, PGBD1, PHB2, PHC1, PHF20L1, PHGDH, PHTF1, PIH1D1, PIR, PISD, PITRM1, PKMYT1, PLAA, PLCB3, PLCXD1, PLEK2, PLEKHA2, PLK1,
PLK4, PLPP2, PLXND1, PM20D1, PNPT1, POC1A, POLA1, POLA2, POLD2, POLD3, POLE, POLK, POLR1A, POLR1B, POLR1E, POLR2K, POLR3A, POLR3B, POLR3E, POLR3K, POMGNT2, POMT2, POP5, PPAN-P2RY11, PPARG,
PPFIA1, PPIF, PPIH, PPM1J, PPM1L, PPP1CC, PPP1R14B, PPP1R16A, PPP2R1B, PPP2R2C, PPP4R3C, PPP5C, PPP6R1, PPP6R3, PRC1, PRDX1, PRELID1, PRELID3B, PRIM1, PRKAR2A, PRKCA, PRKCE, PRKDC, PRMT1, PRMT3,
PRMT6, PROM2, PROSER1, PROSER2, PRPF19, PRPF38A, PRPF38B, PRPS1L1, PRPS2, PRR11, PRR7, PRSS21, PSIP1, PSMA5, PSMA7, PSMB2, PSMC3, PSMC3IP, PSMC5, PSMD11, PSMD2, PSMD9, PSPH, PSRC1, PTBP1,
PTDSS1, PTGES3, PTGR3, PTPN11, PTPRF, PTPRG, PTPRM, PTRH2, PTS, PTTG1, PUM3, PUS1, PUSL1, PVR, PWP2, PYCR2, PYCR3, PYDC1, QARS1, QRICH1, QTRT1, R3HDM1, RAB33B, RAB35, RAB8A,
RABGGTB, RACGAP1, RACK1, RAD21, RAD23A, RAD51AP1, RAD51C, RAD54B, RAD54L, RAMP1, RAN, RANGAP1, RARS1, RASSF8, RBFA, RBIS, RBM15, RBM17, RBM22, RBMX, RBMX2, RBSN, RCC1, RECQL, RECQL4,
REEP4, RELT, REXO2, RFC3, RFC4, RFC5, RFT1, RHNO1, RHOA, RHOF, RIPK2, RMDN1, RNASE3, RNASEH2A, RNASEH2B, RNF126, RNF2, RNPS1, RORB, RPIA, RPL14, RPL15, RPL18, RPL21, RPL22L1,
RPL29, RPL30, RPL32, RPL35A, RPL4, RPL5, RPL6, RPL7, RPL8, RPS12, RPS24, RPS3, RPS8, RPSA, RRM1, RRM2, RRP1B, RSL24D1, RTCA, RUMY2, RUVBL1, SAAL1, SACK1A, SACK1D, SACK1H,
SACM1L, SAMD1, SART3, SATB1, SBNO1, SCAF4, SCAMP5, SCAP, SCARB1, SCLY, SCRIB, SDHB, SEC13, SEC22C, SEC61G, SELENOI, SEMG1, SENP1, SERF1B, SERPINA2, SETD2, SF1, SF3A3, SF3B3, SF3B6,
SFMBT1, SFRP1, SFSWAP, SFXN1, SGO2, SH2D5, SH3BP4, SH3TC2, SHISA9, SHMT2, SIGMAR1, SIK3, SIM2, SIN3B, SIRPA, SIX2, SKA3, SKI, SLBP, SLC18B1, SLC19A1, SLC1A6, SLC20A1, SLC25A15, SLC25A3,
SLC25A32, SLC25A37, SLC25A5, SLC38A1, SLC39A4, SLC45A3, SLC45A4, SLC5A6, SLC6A8, SLC7A11, SLCO3A1, SLCO4A1, SLIRP, SLITRK1, SLMAP, SMAD3, SMARCC1, SMG9, SNRNP25, SNRPA, SNRPA1, SNRPD2, SNRPF, SNU13, SNUPN,
SNX5, SNX7, SOD1, SOX13, SOX15, SPAG5, SPART, SPATC1L, SPC24, SPC25, SPCS1, SPDL1, SPOCK1, SPRED1, SPRED2, SPRY1, SPRY4, SRFBP1, SRGN, SRRT, SRSF2, SRSF7, SRSF9, SRXN1, SS18L2,
SSBP4, SSRP1, ST3GAL1, ST3GAL6, STAC, STIL, STIP1, STK10, STK4, STOML2, STRA6, STRIP1, STT3B, SULF2, SUMF2, SUPV3L1, SUV39H1, SUV39H2, SVEP1, SYNJ2, SYT12, TAC4, TACC3, TADA3, TAF1D,
TAF4, TARDBP, TARS1, TASOR, TBC1D1, TBC1D31, TBC1D4, TCERG1, TCF19, TCF20, TCF7, TCHP, TCIM, TCOF1, TCP1, TDG, TDRD15, TEX2, TFAM, TFDP1, TFG, TGFBR3, TGM2, THAP12, THAP4,
THG1L, THNSL2, THRB, THUMPD3, TICRR, TIMELESS, TIMM10, TIMM21, TIMM8B, TIMP3, TIRAP, TKT, TLE1, TMA7, TMEM201, TMEM231, TMEM255A, TMEM39B, TMPO, TMX2, TNFRSF10D, TNIK, TNPO2, TOMM5, TONSL,
TOP1, TOP1MT, TOP2A, TOX2, TOX4, TPD52L1, TPI1, TPX2, TRA2B, TRAF3, TRAIP, TRAP1, TRAPPC3, TRERF1, TRIM44, TRIP13, TRMT10C, TRMT11, TRMT112, TRMU, TROAP, TSEN2, TSHZ1, TSPAN14, TTF2,
TTK, TTLL12, TTLL4, TUBA1B, TUBA1C, TUBG1, TUBGCP3, TULP3, TUSC2, TWF2, TXLNG, TXN2, TXNL4A, TXNRD1, TYMS, U2AF1, U2AF2, UBA52, UBASH3B, UBE2C, UBE2E1, UBE2E2, UBE2E3, UBE2F, UBE2N,
UBE2S, UBE2T, UBE4B, UBP1, UBR5, UBXN10, UCHL1, UCHL3, UCK2, UGT1A10, UGT1A6, UHRF1, UIMC1, UNC13D, UPF3B, UPP1, UQCRB, UQCRC1, UQCRH, URB2, USP1, USP2, USP4, USP5, UTP14A,
UTP18, UTP20, UTP3, UXT, VANGL1, VASP, VAV1, VCX, VCX3B, VDAC1, VDAC3, VGF, VHL, VIRMA, VOPP1, WARS2, WASF1, WASHC5, WBP11, WDR12, WDR3, WDR4, WDR43, WDR53, WDR54,
WDR6, WDR74, WDR76, WDR77, WDR82, WRAP73, XK, XPO7, XPOT, XRCC2, XRCC3, YARS1, YARS2, YBX1, YBX3, YEATS2, YWHAZ, ZBTB18, ZBTB35, ZDHHC3, ZDHHC5, ZFAND1, ZGRF1, ZIC5, ZNF22,
ZNF229, ZNF239, ZNF300, ZNF384, ZNF473, ZNF551, ZNF621, ZNF7, ZNF706, ZNF721, ZNF90, ZNG1C, ZNHIT6, ZSCAN5A, ZWINT, ZZZ3

Set: GSE193258,GSE193259 5 V 6 OSIMERTINIB HUMAN
Study: GSE193258, GSE193259
